AB-82-ES53_10uM
Homo sapiens, Harmonizome dataset NIBR DRUG-seq U2OS MoA Box Gene Expression Profiles

Dose=10uM, Quercetin targeting SULT1A1 (Novartis, 5280343)

Link: https://pubchem.ncbi.nlm.nih.gov/compound/5280343
Set type: drug perturbation
Association: gene-drug perturbation associations by differential expression of gene following drug perturbation
Measurement: gene expression by RNA-seq

Increased expression (66):
- YBX3 (Y-box binding protein 3)
- ATF4 (activating transcription factor 4)
- TXNRD1 (thioredoxin reductase 1)
- EIF4EBP1 (eukaryotic translation initiation factor 4E binding protein 1)
- MYEOV (myeloma overexpressed)
- SLC1A5 (solute carrier family 1 member 5)
- PYCR1 (pyrroline-5-carboxylate reductase 1)
- TUBB6 (tubulin beta 6 class V)
- FTH1 (ferritin heavy chain 1)
- ANKRD11 (ankyrin repeat domain 11)
- FOXD1 (forkhead box D1)
- PTPRF (protein tyrosine phosphatase receptor type F)
- TMED3 (transmembrane p24 trafficking protein 3)
- FOSL1 (FOS like 1, AP-1 transcription factor subunit)
- PPIF (peptidylprolyl isomerase F)
- AUP1 (AUP1 lipid droplet regulating VLDL assembly factor)
- RACK1 (receptor for activated C kinase 1)
- SLC7A5 (solute carrier family 7 member 5)
- SERPINE1 (serpin family E member 1)
- MAP2K3 (mitogen-activated protein kinase kinase 3)
- EIF4G1 (eukaryotic translation initiation factor 4 gamma 1)
- PPIB (peptidylprolyl isomerase B)
- ITGB5 (integrin subunit beta 5)
- SEC14L2 (SEC14 like lipid binding 2)
- HM13 (histocompatibility minor 13)
- ACTN1 (actinin alpha 1)
- ITGA3 (integrin subunit alpha 3)
- KRTAP2-3 (keratin associated protein 2-3)
- TRIB3 (tribbles pseudokinase 3)
- KIFC3 (kinesin family member C3)
- EID3 (EP300 interacting inhibitor of differentiation 3)
- RABEPK (Rab9 effector protein with kelch motifs)
- SDC4 (syndecan 4)
- IFRD2 (interferon related developmental regulator 2)
- TRAF1 (TNF receptor associated factor 1)
- SSR3 (signal sequence receptor subunit 3)
- SLC3A2 (solute carrier family 3 member 2)
- SLC25A39 (solute carrier family 25 member 39)
- FRMD6 (FERM domain containing 6)
- IL1A (interleukin 1 alpha)
- ETV4 (ETS variant transcription factor 4)
- SESN2 (sestrin 2)
- ITGA5 (integrin subunit alpha 5)
- KRT34 (keratin 34)
- CCL3 (C-C motif chemokine ligand 3)
- AK2 (adenylate kinase 2)
- IRAK1 (interleukin 1 receptor associated kinase 1)
- SHMT2 (serine hydroxymethyltransferase 2)
- AEN (apoptosis enhancing nuclease)
- GPR176 (G protein-coupled receptor 176)
- PPP3CA (protein phosphatase 3 catalytic subunit alpha)
- BAX (BCL2 associated X, apoptosis regulator)
- HLA-B (major histocompatibility complex, class I, B)
- PYURF (PIGY upstream open reading frame)
- CDC42EP1 (CDC42 effector protein 1)
- IMP4 (IMP U3 small nucleolar ribonucleoprotein 4)
- CD44 (CD44 molecule (IN blood group))
- EI24 (EI24 autophagy associated transmembrane protein)
- LAMB3 (laminin subunit beta 3)
- TNFRSF12A (TNF receptor superfamily member 12A)
- DHRS3 (dehydrogenase/reductase 3)
- EBNA1BP2 (EBNA1 binding protein 2)
- CSRP1 (cysteine and glycine rich protein 1)
- CCNQ (cyclin Q)
- CLIC1 (CLIC family member 1)
- TMSB10 (thymosin beta 10)

Decreased expression (85):
DHRS2, TMSB4X, MAGED1, LGALS1, GSN, COX8A, TNNI3, RRM2, C12orf57, LAMTOR4, UBB, STMN1, RPL18, RPS9, IFITM3, NDUFA11, RBP1, RPS5, CXCL14, HSPB1, AP1M2, ZNHIT1, NAA38, PTRHD1, LSM7,
PDZD2, CRYAB, PDXK, IGFBP5, FDFT1, MIEN1, PHPT1, ANXA2, ROMO1, ERG28, ANAPC11, HSD17B4, ARF5, MVP, CLTA, TPM1, NDUFA13, KRT75, TBCB, MAB21L4, HOXC11, BIRC5, RPS3, NDUFS7, RPL18A,
PAFAH1B3, LAGE3, CENPM, RPS28, CCDC167, S100A2, SSC4D, KRT17, SIVA1, SLC33A2, RNF5, UQCR11, BMP4, NME3, RPS15, C19orf81, NDUFA9, TMEM256, COMMD4, CNN3, SYNPO, HSP90AB1, RASA4B, SELENOM, RABAC1,
RPL37A, TMEM9, RPS16, CDKN1C, MFAP2, CLIC3, POLR2L, SCD, FBXL15, FIS1
